# BRD-K21450593

Organism: Homo sapiens
Source: Harmonizome dataset LINCS L1000 CMAP Chemical Perturbation Consensus Signatures
Set type: small molecule perturbation
Association: gene-small molecule associations by differential expression of gene following small molecule perturbation
Measurement: gene expression by L1000 assay

Increased expression (270):
RPL8, SLC9A7, SP140, IL4, CYTIP, GPR183, ENTREP3, AVP, MUC16, TEX10, OR1E1, HOPX, RPL24, LRPAP1, STK4, OXT, S100A10, NEB, SLC43A3, CSTB, OTOF, DNAH3, ZHX3, DCTD, SPANXD,
GALE, CLEC2D, PACC1, URI1, GIPC1, P2RY10, NKX2-1, FGG, SFTPB, NPHP1, RPLP2, DRAP1, DHX32, RPL35, SLC19A4P, SLAMF7, LGALS14, SLC13A4, RPL5, TNFRSF17, CR2, FHL3, EXOC6B, LAMC1, EIF3F,
CD101, SCN10A, FAU, CSNK1G1, ALDH3B1, PTCD2, RPN2, ADAM8, KCNE2, FAM30A, GIPR, ZNF132, EDF1, RPS3, ESD, RPS16, LHX3, MOS, HCN2, RACK1, PRDM11, CPN1, NABP1, SNTB1, PRRG3,
CCNE1, GP6, HLA-DRB1, AQP4, FKBP11, SSR4, NDUFS3, SMAGP, MFGE8, ZBBX, MOCS3, CFAP46, SDC4, RPL28, GABRR2, ZNF79, NXPH4, PSMD4, CLEC4A, FGA, ACSL5, ZNF814, TYRO3, CETN1, SERPINB4,
FFAR3, DRD5, OR7E14P, RPL3, GFRA4, WNT3, AP4E1, KLF3-AS1, MAB21L4, BFSP2, FOXJ1, ULK4, PCDHA6, STK17B, TESPA1, TEAD3, MECOM, DKK4, MGAT3, TALDO1, SFTPD, EPHX3, HTR3B, RHOG, LAD1,
UNC93A, MS4A2, KCNA2, SLC39A2, KYAT1, MYH4, TRPC2, DNPH1, MUC1, NDST1, ATXN8OS, KHDRBS2, FAM216A, CATSPERG, PHTF1, SFTPA2, TRIP6, IL9, RGS10, HLA-DRA, GPR171, MGAT5, FCGR2A, PRDM12, PSG4,
DAP, FXYD1, CDKN2A, CTSD, GNA15, MALL, APLP2, SERPINB3, SLPI, CTSB, ANKRD2, PON3, MRPL12, TIMM50, RGSL1, FOLR1, FOXD3, LDOC1, CDH7, BAALC, ARHGEF38, B2M, LY6D, STAP2, TGIF2,
COL4A2, WWC2, TMOD2, OR1A2, HDC, SLC6A15, IL2, PPP1R2C, TP53I3, CASS4, ELOA2, GNAL, CYTL1, ARL4D, CHRM4, TEKT2, XCR1, RDH8, CP, MPZ, BAG2, CDC42EP1, CDK5RAP1, KISS1, STEAP1B,
POU3F3, CLNS1A, SPAG16, METTL13, SCRN1, ACTB, PRMT3, CUEDC1, ABT1, BECN1, PRELP, ACTN3, EML3, KCNQ4, PITPNM3, CES1, CCR7, RPS6, PCDHGA10, MYO3A, LMTK1, HLA-DMA, SORD, DMAC2, MROH7,
CBX2, IL3, SLC43A1, ANP32B, FLRT3, SERPINE2, TRDN, NEDD4, GRHPR, MRPL23, NPAS3, OLAH, ARAP2, C10orf95, TPD52L2, KLK7, CINP, SLC6A14, MPST, GOLGA2, RARG, SCNM1, EEF1B2, POTEKP, GALK1,
IL4R, ART3, EMILIN1, LY86, FGF5, XYLT1, ATP2C1, CHD2, RPL13, ADAM28, DPAGT1, ADARB2, RPL4, CSNK2B, OR10H2, C22orf46P, HTR4, PAQR6, CYBA, POF1B

Decreased expression (224):
FAAH, MTMR9, ACKR3, BMX, CIAO3, PMM2, BMP6, SHTN1, ADGRA3, CPE, TBC1D9, KIAA0040, MTHFD2, CNOT4, TBX3, SV2B, IRF1, TRA2B, SNX7, SELE, APOLD1, MON1B, KIF22, GHR, TMEM50A,
ZHX2, CAMP, NDUFB2-AS1, QTMAN, PHLPP2, TOP2A, HCK, THRA, PAK6, ADGRG6, SLC17A7, CREBL2, PTGES3, GRK3, YME1L1, MMRN2, KLF11, BEX1, TRMT5, SH3GL2, WAC, ZDHHC17, MUC3A, SLC29A3, SRSF3,
TSPAN9, ETNK1, SCGN, PCLO, WTAP, GBA3, CLEC1A, DERL2, ESM1, PCK1, DEFA4, KHDRBS3, AMPH, JADE3, KCNA4, CNPPD1, PIK3R3, MSRA, SLC8B1, CRY1, C2CD5, NDFIP1, TTC28, FAM13A, HIRIP3,
INSM1, TMSB15A, HAO2, PTPN6, AKR7A2, ELAVL4, GNB1, ARHGAP4, ZNF410, DAB2, FLRT2, FAF2, EGOT, ACKR1, RAB17, DMTN, LSG1, NPTXR, CDK19, CADPS2, FAM110B, ANKRD49, TMEM106C, SMCO4, PTK2B,
CENPF, NCAPG, NOVA1, PTPN18, NR1I2, AAK1, HOXA5, POU4F1, PRUNE2, CHMP7, GFOD3P, AKR7A3, RRN3, PCOLCE2, PARD6A, SKAP2, ACOT11, C14orf132, SOCS1, ITSN1, WDFY3, ST3GAL1, NFATC2IP, VPS13B, UNC13B,
SYT1, IL33R, TSPAN15, FBXL5, WDR45, LCMT2, ZNF263, BTN1A1, SYNJ2BP, BCL7A, GLCE, PARP12, PRPS1, TRIM27, GLRX5, ATP2A3, EMCN, FERMT2, MAGED2, ZNF271P, KCNK3, NR2C1, G3BP2, RIMS3, DDX5,
NSUN5, HOXA7, GLT8D1, SPOP, SARAF, LEPROTL1, TMEM135, CPQ, TACC1, ANO1, AGO3, SLC9A1, SH3BGRL, STMN4, HAGH, ZNF84, DAXX, HMGN2, FBRS, FGR, NKAIN1, ARHGEF5, CTC1, CHRD, WWOX,
ICE1, BCOR, HIVEP2, USP11, KIAA1549L, KAZN, ABI1, ZMAT4, PRDM4, RHD, ZNF785, GPRASP1, ADIRF, ZNF423, PPIP5K1, GDI2, RNF41, POLR2B, TDG, SMARCA1, SPAG5, GRK6, CXCL14, RPIA, ADGRL4,
KIF15, FGF2, NUP50, GTF2E2, TERF1, NKX3-1, PGRMC1, ZNF276, PRR13, DYRK1A, DNM1L, IRF6, PGLYRP1, HOXB13, HIVEP1, FNBP1L, MID2, LGMN, ARL6IP1, PRLR, CSRP2, ASPM, CD247, FCGRT
